CPC001 VCAP 24H-danazol-10.0
Homo sapiens, Enrichr library LINCS L1000 Chem Pert

Set type: genes differentially expressed after treatment with a drug or compound
Resource: https://clue.io/

Up-regulated or higher (63):
- ADD3 (adducin 3)
- ADH5 (alcohol dehydrogenase 5 (class III), chi polypeptide)
- ADO (2-aminoethanethiol dioxygenase)
- ALOX5AP (arachidonate 5-lipoxygenase activating protein)
- ANG (angiogenin)
- ANP32A (acidic nuclear phosphoprotein 32 family member A)
- APBB2 (amyloid beta precursor protein binding family B member 2)
- APOE (apolipoprotein E)
- ARHGEF3 (Rho guanine nucleotide exchange factor 3)
- ARID5B (AT-rich interaction domain 5B)
- ATF7IP (activating transcription factor 7 interacting protein)
- ATP2A2 (ATPase sarcoplasmic/endoplasmic reticulum Ca2+ transporting 2)
- ATRX (ATRX chromatin remodeler)
- ATXN3L (ataxin 3 like)
- B9D2 (B9 domain containing 2)
- BABAM2 (BRISC and BRCA1 A complex member 2)
- BARX2 (BARX homeobox 2)
- BAX (BCL2 associated X, apoptosis regulator)
- BLCAP (BLCAP apoptosis inducing factor)
- BTG3 (BTG anti-proliferation factor 3)
- C11orf71 (chromosome 11 open reading frame 71)
- CALM1 (calmodulin 1)
- CAPN10 (calpain 10)
- CAPZB (capping actin protein of muscle Z-line subunit beta)
- CCDC144A (coiled-coil domain containing 144A)
- CCHCR1 (coiled-coil alpha-helical rod protein 1)
- CCNA2 (cyclin A2)
- CCR1 (C-C motif chemokine receptor 1)
- CEBPD (CCAAT enhancer binding protein delta)
- CENPS (centromere protein S)
- CHEK1 (checkpoint kinase 1)
- CLCN7 (Cl-/H+ antiporter 7)
- CLSPN (claspin)
- CTF1 (cardiotrophin 1)
- CXCR3 (C-X-C motif chemokine receptor 3)
- CYP2R1 (cytochrome P450 family 2 subfamily R member 1)
- DLG1 (discs large MAGUK scaffold protein 1)
- DNAJB4 (DnaJ heat shock protein family (Hsp40) member B4)
- EDEM3 (ER degradation enhancing alpha-mannosidase like protein 3)
- EPN2 (epsin 2)
- ESM1 (endothelial cell specific molecule 1)
- FN1 (fibronectin 1)
- GCAT (glycine C-acetyltransferase)
- HDAC1 (histone deacetylase 1)
- HEXA (hexosaminidase subunit alpha)
- HPRT1 (hypoxanthine phosphoribosyltransferase 1)
- LSM14A (LSM14A mRNA processing body assembly factor)
- ME2 (malic enzyme 2)
- MNAT1 (MNAT1 component of CDK activating kinase)
- MPC2 (mitochondrial pyruvate carrier 2)
- NOL3 (nucleolar protein 3)
- NUP210 (nucleoporin 210)
- PIGB (phosphatidylinositol glycan anchor biosynthesis class B)
- PIK3C2B (phosphatidylinositol-4-phosphate 3-kinase catalytic subunit type 2 beta)
- PLS1 (plastin 1)
- PRKAG2 (protein kinase AMP-activated non-catalytic subunit gamma 2)
- PROS1 (protein S)
- RASGRF1 (Ras protein specific guanine nucleotide releasing factor 1)
- RETREG2 (reticulophagy regulator family member 2)
- REX1BD (required for excision 1-B domain containing)
- TRAPPC11 (trafficking protein particle complex subunit 11)
- TRAPPC6A (trafficking protein particle complex subunit 6A)
- ZNF451 (zinc finger protein 451)

Down-regulated or lower (82):
- XPO6 (exportin 6)
- ATP8B2 (ATPase phospholipid transporting 8B2)
- OXCT1 (3-oxoacid CoA-transferase 1)
- GK (glycerol kinase)
- ARHGAP26 (Rho GTPase activating protein 26)
- CHML (CHM like Rab escort protein)
- FOLH1 (folate hydrolase 1)
- AMH (anti-Mullerian hormone)
- KCNJ12 (potassium inwardly rectifying channel subfamily J member 12)
- ALDH18A1 (aldehyde dehydrogenase 18 family member A1)
- PRR5 (proline rich 5)
- ACTB (actin beta)
- PAFAH1B3 (platelet activating factor acetylhydrolase 1b catalytic subunit 3)
- DEGS1 (delta 4-desaturase, sphingolipid 1)
- LSR (lipolysis stimulated lipoprotein receptor)
- MYL9 (myosin light chain 9)
- RPL39L (ribosomal protein L39 like)
- BTF3P11 (basic transcription factor 3 pseudogene 11)
- HSPB7 (heat shock protein family B (small) member 7)
- CNOT4 (CCR4-NOT transcription complex subunit 4)
- HNRNPC (heterogeneous nuclear ribonucleoprotein C)
- PTPRC (protein tyrosine phosphatase receptor type C)
- SMNDC1 (survival motor neuron domain containing 1)
- DRD2 (dopamine receptor D2)
- ATP6V0A4 (ATPase H+ transporting V0 subunit a4)
- GPX7 (glutathione peroxidase 7)
- ANKRD12 (ankyrin repeat domain 12)
- NRIP3 (nuclear receptor interacting protein 3)
- CHRNA2 (cholinergic receptor nicotinic alpha 2 subunit)
- CDC16 (cell division cycle 16)
- AKT1 (AKT serine/threonine kinase 1)
- LAGE3 (L antigen family member 3)
- SNHG20 (small nucleolar RNA host gene 20)
- ANK2 (ankyrin 2)
- PTPRK (protein tyrosine phosphatase receptor type K)
- BTN3A1 (butyrophilin subfamily 3 member A1)
- ASTN1 (astrotactin 1)
- DENR (density regulated re-initiation and release factor)
- PSMG1 (proteasome assembly chaperone 1)
- CDKN2D (cyclin dependent kinase inhibitor 2D)
- PSME2 (proteasome activator subunit 2)
- GABRG2 (gamma-aminobutyric acid type A receptor subunit gamma2)
- GUCY1A2 (guanylate cyclase 1 soluble subunit alpha 2)
- DUSP3 (dual specificity phosphatase 3)
- STAT5B (signal transducer and activator of transcription 5B)
- CIAO3 (cytosolic iron-sulfur assembly component 3)
- TRAM2 (translocation associated membrane protein 2)
- TFCP2 (transcription factor CP2)
- CES3 (carboxylesterase 3)
- GNAI1 (G protein subunit alpha i1)
- ARL1 (ARF like GTPase 1)
- NGRN (neugrin, neurite outgrowth associated)
- ZC2HC1C (zinc finger C2HC-type containing 1C)
- CDKL5 (cyclin dependent kinase like 5)
- AEBP1 (AE binding protein 1)
- IRF5 (interferon regulatory factor 5)
- SPTAN1 (spectrin alpha, non-erythrocytic 1)
- IREB2 (iron responsive element binding protein 2)
- ATP5MJ (ATP synthase membrane subunit j)
- COL5A1 (collagen type V alpha 1 chain)
- ARAP3 (ArfGAP with RhoGAP domain, ankyrin repeat and PH domain 3)
- ARMC8 (armadillo repeat containing 8)
- INTS9 (integrator complex subunit 9)
- BCAR3 (BCAR3 adaptor protein, NSP family member)
- ADGRE3 (adhesion G protein-coupled receptor E3)
- KCNA2 (potassium voltage-gated channel subfamily A member 2)
- C6orf62 (chromosome 6 open reading frame 62)
- COX6B1 (cytochrome c oxidase subunit 6B1)
- PLEKHH3 (pleckstrin homology, MyTH4 and FERM domain containing H3)
- PLD1 (phospholipase D1)
- KRT4 (keratin 4)
- CCNH (cyclin H)
- TGFBR2 (transforming growth factor beta receptor 2)
- BCL6 (BCL6 transcription repressor)
- MAPRE3 (microtubule associated protein RP/EB family member 3)
- DBN1 (drebrin 1)
- CRK (CRK proto-oncogene, adaptor protein)
- PPIA (peptidylprolyl isomerase A)
- CD164 (CD164 molecule)
- ACTR5 (actin related protein 5)
- UBE3B (ubiquitin protein ligase E3B)
- CCNC (cyclin C)
